# BRD-K82928847_rocilinostat_PC3_24_h_1.11_um

Organism: Homo sapiens
Source: Harmonizome dataset LINCS L1000 CMAP Signatures of Differentially Expressed Genes for Small Molecules
Set type: small molecule perturbation
Association: gene-small molecule associations by differential expression of gene following small molecule perturbation
Measurement: gene expression by L1000 assay

Increased expression (41):
- TOX3 (TOX high mobility group box family member 3)
- ARL6IP5 (ARF like GTPase 6 interacting protein 5)
- FMO2 (flavin containing dimethylaniline monoxygenase 2)
- ID2 (inhibitor of DNA binding 2)
- STEAP1 (STEAP family member 1)
- NRN1 (neuritin 1)
- 1060P11.3
- TMSB15A (thymosin beta 15A)
- CALR (calreticulin)
- BCL6 (BCL6 transcription repressor)
- FGF13 (fibroblast growth factor 13)
- COCH (cochlin)
- DHCR24 (24-dehydrocholesterol reductase)
- B4GALT1 (beta-1,4-galactosyltransferase 1)
- KRT23 (keratin 23)
- MAPKAPK3 (MAPK activated protein kinase 3)
- CHL1 (cell adhesion molecule L1 like)
- USP6NL (USP6 N-terminal like)
- IFI27 (interferon alpha inducible protein 27)
- SELENBP1 (selenium binding protein 1)
- ENPP1 (ectonucleotide pyrophosphatase/phosphodiesterase 1)
- TNFAIP6 (TNF alpha induced protein 6)
- NEBL (nebulette)
- ADAM10 (ADAM metallopeptidase domain 10)
- TRIM2 (tripartite motif containing 2)
- EMP1 (epithelial membrane protein 1)
- CAV2 (caveolin 2)
- ETNK1 (ethanolamine kinase 1)
- ADGRG2 (adhesion G protein-coupled receptor G2)
- AREG (amphiregulin)
- WNT5A (Wnt family member 5A)
- TBC1D9 (TBC1 domain family member 9)
- CCNG2 (cyclin G2)
- CAST (calpastatin)
- C14orf132 (chromosome 14 open reading frame 132)
- LYPD1 (LY6/PLAUR domain containing 1)
- CD59 (CD59 molecule (CD59 blood group))
- SERPINA5 (serpin family A member 5)
- BAMBI (BMP and activin membrane bound inhibitor)
- EREG (epiregulin)
- GRN (granulin precursor)

Decreased expression (17):
- ASS1 (argininosuccinate synthase 1)
- CD9 (CD9 molecule)
- CX3CR1 (C-X3-C motif chemokine receptor 1)
- GALNT14 (polypeptide N-acetylgalactosaminyltransferase 14)
- HLA-DQA1 (major histocompatibility complex, class II, DQ alpha 1)
- HS3ST2 (heparan sulfate-glucosamine 3-sulfotransferase 2)
- IRS2 (insulin receptor substrate 2)
- LIMCH1 (LIM and calponin homology domains 1)
- NPEPL1 (aminopeptidase like 1)
- PDLIM1 (PDZ and LIM domain 1)
- PLAT (plasminogen activator, tissue type)
- RGS4 (regulator of G protein signaling 4)
- RGS5 (regulator of G protein signaling 5)
- SCUBE2 (signal peptide, CUB domain and EGF like domain containing 2)
- SORL1 (sortilin related receptor 1)
- TUSC3 (tumor suppressor candidate 3)
- WDR7 (WD repeat domain 7)
